Gene list: GAPDH
Organism: Homo sapiens
Source: Harmonizome dataset CM4AI KOLF21J CRISPRi Gene Perturbation Atlas
Set type: gene perturbation
Association: gene-gene perturbation associations by differential expression of gene A following perturbation of gene B
Measurement: gene expression by RNA-seq
glyceraldehyde-3-phosphate dehydrogenase. This gene encodes a member of the glyceraldehyde-3-phosphate dehydrogenase protein family. The encoded protein has been identified as a moonlighting protein based on its ability to perform mechanistically distinct functions. The product of this gene catalyzes an important energy-yielding step in carbohydrate metabolism, the reversible oxidative phosphorylation of glyceraldehyde-3-phosphate in the presence of inorganic phosphate and nicotinamide adenine dinucleotide (NAD). The encoded protein has additionally been identified to have uracil DNA glycosylase activity in the nucleus. Also, this protein contains a peptide that has antimicrobial activity against E. coli, P. aeruginosa, and C. albicans. Studies of a similar protein in mouse have assigned a variety of additional functions including nitrosylation of nuclear proteins, the regulation of mRNA stability, and acting as a transferrin receptor on the cell surface of macrophage. Many pseudogenes similar to this locus are present in the human genome. Alternative splicing results in multiple transcript variants. [provided by RefSeq, Nov 2014] (NCBI Entrez Gene Database, 2597)

Increased expression (235):
PLCXD3 UNC13C CASP4 IL5RA OSR2 CCDC68 LRRC56 PDE7B PAX7 BGLAP OLFM4 MYRF PCDHB3 TRIM10 ABCC9 AGTR1 BTN3A3 CHADL MAP3K7CL NIPSNAP3B SCN2B SERPINA12 NCMAP PRELP OLFM2
SLC30A4 RLN1 TTLL8 CCDC38 NUDT18 GMNC LONRF3 LGR6 LRRC63 SLC44A4 BHMT2 OCM2 ZNF324 TDRD1 OPRL1 GYPB PBOV1 GPR20 SLC9C2 SLC5A11 OTUD6A SUSD2 MKX GUCY2F AVP
DNMT3L CIMIP7 KY CLDN16 HEY1 CASZ1 PKD2L1 RSPH4A TMPRSS7 OR9H1 TSPAN8 HTR3E GIPC3 ELFN2 H3-5 CSP2 MYMK IQCN DEFB131B CPLANE2 MINAR2 CARMIL3 TENT5C TMEM275 PWWP3B
GATA5 PRG4 CIDEB CD79A CKM PAK1 FAM43B PLCXD2 PRB4 PCDHB14 RAB44 DNAI2 ZIC4 SLC9A2 OR2L2 ZNF688 ASIC4 GPR83 PABPC1L2A MPPED1 C6 ADPRH CDKN2A PIWIL2 PLEKHD1
PVRIG PTGS1 PAG1 AQP5 GET4 NOX1 F11 TREH MAB21L2 TRIM58 RANBP3L CGB7 PCDHGA1 S100A14 KLHL1 SPIRE2 BMX SPTBN5 A3GALT2 FNDC9 SEMG1 KCNK2 CDHR2 CH25H EDN1
AP4B1 EVPLL VWA3A IL1A EFCAB12 TSPAN16 HLA-G KCNA2 CASQ1 LAMB4 CNR1 LRRN4 SYT5 MZB1 MYLK2 CISH PGR ZCCHC12 FSHR ITGA10 CRYBA1 AMN B4GALNT2 XIRP2 IFFO1
PRPH2 TP63 NLRP14 CHRFAM7A SPINT4 C5orf47 CEACAM21 RP1 SLITRK1 PPP1R3D MT1A ISX ZNF534 FGF18 CYP2C19 OR56B1 LAMP3 CYP3A43 SUN3 GPNMB CLCN1 OVCH1 HMX3 NR4A3 LEP
CD8B FZD9 BTBD16 RSPH1 SERPIND1 FRMPD2 NEURL1 METTL24 DCAF6 BICD1 SPESP1 ADGRG6 ZNF90 EXO5 SRSF2 CUL4B ZNF514 GGT1 NREP RNF6 COL25A1 POP1 ULK3 CCDC146 OTOA
MREG GLB1 GALR3 SEMA6D RGPD8 FAM78B ELMOD2 AMIGO2 PRKAA2 PDLIM7 ADH4 PRPF39 CDK15 ALOX12B CFAP210 C1orf202 FADS2 ZXDB HCN4 TRIM47 SLC25A20 DKKL1 GSG1L P3H2 KLHDC8B
ZNF133 NAGK NDUFAF7 ZNF416 ELFN1 TMEM101 SPIN3 RNF19B THBS1 PAN2

Decreased expression (122):
- PI15 (peptidase inhibitor 15)
- AZU1 (azurocidin 1)
- PPP1R36 (protein phosphatase 1 regulatory subunit 36)
- PPP1R3F (protein phosphatase 1 regulatory subunit 3F)
- TFEB (transcription factor EB)
- CCDC63 (coiled-coil domain containing 63)
- PDGFRA (platelet derived growth factor receptor alpha)
- TMEM150B (transmembrane protein 150B)
- CPM (carboxypeptidase M)
- PP2D1 (protein phosphatase 2C like domain containing 1)
- C22orf15 (chromosome 22 open reading frame 15)
- POPDC3 (popeye domain cAMP effector 3)
- HAPLN1 (hyaluronan and proteoglycan link protein 1)
- DYRK4 (dual specificity tyrosine phosphorylation regulated kinase 4)
- TMC8 (transmembrane channel like 8)
- ARHGDIG (Rho GDP dissociation inhibitor gamma)
- SYBU (syntabulin)
- MUC6 (mucin 6, oligomeric mucus/gel-forming (gene/pseudogene))
- HES7 (hes family bHLH transcription factor 7)
- ASB14 (ankyrin repeat and SOCS box containing 14)
- AMBP (alpha-1-microglobulin/bikunin precursor)
- GYPE (glycophorin E (MNS blood group))
- FGFR3 (fibroblast growth factor receptor 3)
- USP21 (ubiquitin specific peptidase 21)
- NMNAT1 (nicotinamide nucleotide adenylyltransferase 1)
- CUL1 (cullin 1)
- NOX3 (NADPH oxidase 3)
- SCARF1 (scavenger receptor class F member 1)
- IQUB (IQ motif and ubiquitin domain containing)
- TMOD1 (tropomodulin 1)
- KLK13 (kallikrein related peptidase 13)
- THEMIS2 (thymocyte selection associated family member 2)
- DND1 (DND microRNA-mediated repression inhibitor 1)
- RIPOR1 (RHO family interacting cell polarization regulator 1)
- RELN (reelin)
- ZNF629 (zinc finger protein 629)
- RARB (retinoic acid receptor beta)
- CCDC178 (coiled-coil domain containing 178)
- NR1D1 (nuclear receptor subfamily 1 group D member 1)
- IL20RB (interleukin 20 receptor subunit beta)
- TIRAP (TIR domain containing adaptor protein)
- DCHS1 (dachsous cadherin-related 1)
- DGCR8 (DGCR8 microprocessor complex subunit)
- RPL39L (ribosomal protein L39 like)
- TMEM144 (transmembrane protein 144)
- AK8 (adenylate kinase 8)
- CHMP1A (charged multivesicular body protein 1A)
- PPOX (protoporphyrinogen oxidase)
- DDX6 (DEAD-box helicase 6)
- MCM3AP (minichromosome maintenance complex component 3 associated protein)
- NME6 (NME/NM23 nucleoside diphosphate kinase 6)
- NUP93 (nucleoporin 93)
- LINC02610 (long independently transcribed non-coding RNA 2610)
- MTFMT (mitochondrial methionyl-tRNA formyltransferase)
- HSPA9 (heat shock protein family A (Hsp70) member 9)
- KIF4A (kinesin family member 4A)
- EVI5L (ecotropic viral integration site 5 like)
- ZNF236 (zinc finger protein 236)
- PANX2 (pannexin 2)
- IL17RE (interleukin 17 receptor E)
- PTH2R (parathyroid hormone 2 receptor)
- TIFA (TRAF interacting protein with forkhead associated domain)
- PGBD4 (piggyBac transposable element derived 4)
- FBP2 (fructose-bisphosphatase 2)
- MEAK7 (MTOR associated protein MEAK7)
- GAPDH (glyceraldehyde-3-phosphate dehydrogenase)
- ATP5PB (ATP synthase peripheral stalk-membrane subunit b)
- RAB5C (RAB5C, member RAS oncogene family)
- CDK17 (cyclin dependent kinase 17)
- MBTD1 (mbt domain containing 1)
- KCNQ4 (potassium voltage-gated channel subfamily Q member 4)
- AGA (aspartylglucosaminidase)
- KLHL17 (kelch like family member 17)
- ILKAP (ILK associated serine/threonine phosphatase)
- KRI1 (KRI1 homolog)
- CYB5D2 (cytochrome b5 domain containing 2)
- NFIL3 (nuclear factor, interleukin 3 regulated)
- JUNB (JunB proto-oncogene, AP-1 transcription factor subunit)
- DDIT4 (DNA damage inducible transcript 4)
- RCBTB1 (RCC1 and BTB domain containing protein 1)
- HMBS (hydroxymethylbilane synthase)
- RNF123 (ring finger protein 123)
- ONECUT1 (one cut homeobox 1)
- TRAPPC9 (trafficking protein particle complex subunit 9)
- RASA2 (RAS p21 protein activator 2)
- C21orf58 (chromosome 21 open reading frame 58)
- CCAR2 (cell cycle and apoptosis regulator 2)
- ANKRD37 (ankyrin repeat domain 37)
- GARIN1B (golgi associated RAB2 interactor 1B)
- SLC8A3 (solute carrier family 8 member A3)
- TNFSF9 (TNF superfamily member 9)
- ITGB1BP2 (integrin subunit beta 1 binding protein 2)
- PLEKHG4 (pleckstrin homology and RhoGEF domain containing G4)
- CA3 (carbonic anhydrase 3)
- TBX19 (T-box transcription factor 19)
- BEST4 (bestrophin 4)
- BCCIP (BRCA2 and CDKN1A interacting protein)
- PRIMA1 (proline rich membrane anchor 1)
- ADARB2 (adenosine deaminase RNA specific B2 (inactive))
- DNAAF11 (dynein axonemal assembly factor 11)
- MICOS13 (mitochondrial contact site and cristae organizing system subunit 13)
- BEND7 (BEN domain containing 7)
- RANBP6 (RAN binding protein 6)
- LIN28A (lin-28 RNA binding posttranscriptional regulator A)
- LHX4 (LIM homeobox 4)
- FGF1 (fibroblast growth factor 1)
- UBAP1L (ubiquitin associated protein 1 like)
- RAF1 (Raf-1 proto-oncogene, serine/threonine kinase)
- RNF40 (ring finger protein 40)
- FLNB (filamin B)
- PELI2 (pellino E3 ubiquitin protein ligase family member 2)
- NPR1 (natriuretic peptide receptor 1)
- DHX9 (DExH-box helicase 9)
- IARS1 (isoleucyl-tRNA synthetase 1)
- SLC12A2 (solute carrier family 12 member 2)
- PSMD13 (proteasome 26S subunit, non-ATPase 13)
- PCCB (propionyl-CoA carboxylase subunit beta)
- UCK1 (uridine-cytidine kinase 1)
- KIRREL3 (kirre like nephrin family adhesion molecule 3)
- CFAP46 (cilia and flagella associated protein 46)
- SLC7A10 (solute carrier family 7 member 10)
- DIRAS1 (DIRAS family GTPase 1)
